Gene list: CW-051
Species: Homo sapiens
Database: Enrichr library LINCS L1000 Chem Pert Consensus Sigs
Set type: genes differentially expressed after treatment with a drug or compound
Resource: https://maayanlab.cloud/sigcom-lincs/#/Download

Up-regulated or higher (243):
SPAG5, AFP, SLC2A10, TOMM34, NGRN, MCUR1, BAG2, DDIT3, SMC1A, PHGDH, RRAGD, GGH, DLK1, LGALS3, ANXA5, FOLR1, FKBP11, KDM6A, ZBTB20, IL17RB, CTH, EGR1, CYCS, PCNA, DKK1,
HOXB7, CKAP4, AKR1C3, RHOBTB3, EEF1E1, STK10, HMBS, XBP1, GCLC, ST3GAL5, TUBG1, NUCB2, ABI2, GPR65, ECM1, LRRC17, TDO2, PELO, LRRN3, MAP4K4, RBP4, REEP5, CCR7, CXCL2, MAGEA1,
PTTG1, FDX1, IFRD2, SEC24D, SERPINA1, ECI2, AKR1C1, NDUFAF4, KYNU, STAR, SLC1A5, SAR1B, PDE8A, SRGN, FHOD1, SCGB2A1, EML1, PLCB1, UBE2E3, FST, DDX10, SRM, FKBP14, GSTM3, LYPD1,
HMGCS2, IL6, SNRPB, PDGFRA, GPR137B, RGCC, HSPA1A, UGDH, RPS5, ASNS, CHAC1, P4HB, SCGB1D2, HBEGF, ANKMY2, RPP40, CTSL, EIF4EBP1, SDC2, ID4, PLK1, CXCL8, FNDC3B, GFPT1, S100P,
TXNDC15, RGS1, ID2, P3H1, APOBEC3B, BPHL, EEF1A2, UCHL1, STXBP6, TBX2, DOCK10, PNO1, SQSTM1, NR0B1, GLIPR1, DAB2, MLLT11, KDELR3, CADM1, COL6A1, DDR2, ENPP1, PSAT1, IMP4, MS4A3,
IER3, ACOT13, ACVR1, PDE3B, PDE10A, TXNRD1, CALML3, NELFE, DCUN1D4, CHST11, ITPRID2, ILF2, ATP11B, ELANE, CA2, SMOX, RDX, GPC1, PSMD11, CLU, AKR1C2, GCLM, CYP1B1, MMP1, TCN1,
GPX2, WIPI1, CBR3, NID1, TUBB2A, LRP12, TDP2, THBD, MRPL18, HOXB6, VEGFA, RRM2, BCHE, HDDC2, EPB41L3, COL9A3, UCK2, EMILIN1, ATF3, ETFA, CYREN, HTATIP2, LCP1, RAB32, HMOX1,
EVI2A, TMEM230, PCOLCE2, PPARG, NQO1, TALDO1, SNAI2, GPER1, POPDC3, AKR1B10, DYNLT1, HEY1, PRKRA, FZD10, CES1, CD36, ABCC2, SAMSN1, SLC7A11, NSFL1C, DAD1, S100A7, SCRG1, GULP1, DERL2,
PLIN2, CCNB1, SPATS2L, FMOD, FNDC3A, EPHX1, TRIB3, MAMLD1, HERPUD1, CREB3L2, ASF1A, ABHD4, ABCG1, SEC61B, BTG3, SELENOP, DAP, RRP12, PERP, PRR4, PPOX, PPIB, GREM1, GLRX, FOXF1,
CPB1, PLPP3, PPIF, PHLDA1, TPBG, TRIM27, NRP1, SSR1, PSMF1, RXYLT1, CPE, ATXN1, GPR171, KDELR2, PFN2, STUB1, ASPH, PGD

Down-regulated or lower (248):
RGS2, C1R, DNTT, FABP7, NPEPPS, ZBTB18, PNMA2, KDM5D, TACSTD2, IFITM1, PLAAT4, ADO, LIPG, MYO5C, MSL2, BLNK, IFIT5, ACTG2, CFB, SLC46A3, PAEP, IKBKE, PPL, TCF4, NYNRIN,
TNIP1, TGFBR2, ARHGDIB, PTP4A2, KLHL24, IGLL1, TRIB2, UGCG, TGM2, KRT8, DAPK1, ZBTB16, TRIM22, EMP1, IGFBP6, ELK3, BST2, SP3, FAR2, KLF6, ABLIM1, TUBB6, RERE, RELB, PRSS8,
FGFR3, SHOC2, OSBPL10, DDX3Y, YME1L1, MAB21L1, LTBP2, MUC1, SAP18, PLN, SYNE2, RBM8A, PDLIM2, LILRA2, WDTC1, WFDC2, SORBS1, RAP1GAP2, CALB1, SAMD4A, EIF1AY, DPYSL2, RBPMS, SH3TC1, SNRK,
KBTBD11, DEPP1, PNMA8A, MSMO1, ENO2, KIAA0930, ERBB2, DNM1L, BIK, HDAC9, SESN1, DAAM1, EPS8L2, ST6GALNAC2, F3, DEPTOR, ANXA4, MXRA5, CDH3, ZMYM2, APOD, CD9, PLAC8, PAK1, DGKZ,
SEC14L1, PLK2, ITGB4, AHNAK2, NMU, IFITM2, NRN1, USP9Y, SYT17, SORL1, LGALS1, FAM53B, HCLS1, ACKR1, HMGCS1, GPNMB, SKP2, TUBA1A, ANOS1, PYCARD, SPINT2, CPM, KLK10, NXN, CHI3L1,
GABRP, LAT2, EFNA1, STOM, FOXO3, STK38L, FBLN1, IL18, TSPAN4, LZTFL1, GRAMD4, TARBP1, ACOT9, KRAS, RALGDS, EFEMP1, AK4, KRT23, KRT19, RPS4Y1, MUC4, PTGIS, ETHE1, KRT15, BCAM,
HOXC6, GPRC5A, USP48, C3, S100A14, TMCC1, DHX40, RFTN1, SERPINF1, ACSL3, CAPN1, S100A4, NBL1, CHCHD7, CD1E, ZBED2, KANK1, SERPINB7, KANK2, ERBB3, PEBP1, TICAM1, LTA4H, CYB5R3, SLC4A4,
CRK, KRT7, IFITM3, CP, JUP, MYH11, SFRP4, C1S, PLEKHF2, KLK2, PRKAR2B, HNRNPH2, LGALS9, TMOD3, TNS3, ASCL1, GALNT2, OLFM4, CXADR, C2CD5, SCEL, SEC14L2, TMC5, CYP51A1, DKK3,
TFF1, SMAD7, GNPTAB, ST6GALNAC5, MMP7, SOD2, MAOA, KIAA0040, NPC2, RAB25, LBH, SUN1, PRKCI, SYBU, AEBP1, TSPYL5, IRS2, ENC1, NUAK1, ZNF91, HSD11B1, KLK11, TM7SF3, TRIM14, ALDH1A3,
SOX4, RBP1, TFPI2, EZR, SINHCAF, PXDN, NFIB, DRAM1, TENM4, MYB, PPP1R13L, XAF1, DUSP10, NOTCH1, RARRES1, CEACAM5, HNRNPUL1, SNAP25, MFAP5, GLUL, PROM1, ADRB2, PLBD1
